Organism: Homo sapiens
Source: Enrichr library LINCS L1000 Chem Pert
Set type: genes differentially expressed after treatment with a drug or compound
Resource: https://clue.io/

Up-regulated or higher (91):
ACSF2, ADH5, AK2, AKR1C2, AMT, AMZ2, APOE, ARHGAP28, ARHGEF15, ARHGEF3, ARID5A, ASMTL, ASRGL1, ATP11B, BCL6, BIRC2, C1QA, C1QB, C2CD5, CA12, CACYBP, CARD10, CASP10, CBLL1, CCDC144A,
CCL25, CDKL1, CEP76, CHN2, CHRNA1, CHRNA9, CLEC4A, CLPX, CNTN1, COL1A1, COL8A2, COMT, COPS7A, COQ8A, CORO2B, CORT, COTL1, CPS1, CREB1, CRISP1, CRY2, CTBP1, DCAF10, DNAH9, DNMT3L,
DPT, DSG2, DTL, EDA, EDEM3, EPN2, EPOR, EPS8L1, EZH1, FAM53C, FOXF1, FSCN1, GID8, GRID2, GRM4, GTSE1, HCRTR2, HEATR1, HLF, ITPR1, JUN, MAIP1, MNAT1, MVB12B, NAXD,
NOTCH1, PKP3, PLS1, POLD4, PRKAG2, PRKAR1A, PTK2B, SDHAF3, SMC1A, SNCA, SORBS3, SPAG7, STUM, TCERG1, TRIM13, VAV3

Down-regulated or lower (18):
ARHGAP15 AURKA BZW1 CDK7 CHD8 DDX27 DDX31 EED FBXW4P1 FOXM1 IL13RA1 KCNJ12 LDAH PRPF18 SNHG20 SYNRG TAFAZZIN UTP25

Gene list: CPC006 HT29 6H-dl-pdmp-64.0
